RXRA knockdown 96h HT29
Homo sapiens, Enrichr library L1000 Kinase and GPCR Perturbations

Set type: genes differentially expressed after knockdown, knockout, mutation or overexpression of the named gene
Resource: https://clue.io/

Up-regulated or higher (300):
AARS1, ABCA12, ABCB9, ABHD4, AFF3, AKAP1, AKIRIN2-AS1, ALOXE3, AMELY, ANKRD36BP2, AP4E1, ARFIP2, ARID4B, ASCL3, ATP6V0B, ATP8B3, ATXN2L, B3GALT4, B3GALT5, BACE2, BLCAP, BMAL1, BTRC, C11orf24, C13ORF41,
C5AR2, CACFD1, CANT1, CAPN9, CARS1, CAST, CBR1, CCDC144A, CD44, CDH20, CDH9, CDK7, CDKN1A, CDY1, CEBPA, CEBPD, CEBPG, CFAP43, CFAP74, CHRND, CLCF1, CLCN7, CLTC, COA1, COPB2,
CRHR2, CRX, CT62, CTAGE11P, CTH, CTSL, CYSLTR1, CYTH1, DDIT4, DDR1-DT, DECR1, DELEC1, DHDDS, DHRS7, DNAH3, DNM1, DOCK5, DRD1, DRD3, DTNB, DUSP6, DUX4L8, EGF, EIF2AK3, EIF4EBP1,
EML2, EPRS1, ERMAP, FAM182B, FBXW10B, FCGR1A, FHL2, FLJ11292, FLT3LG, FOXD2, FOXN3-AS2, FSHR, GAD2, GALE, GARNL3, GEMIN7, GFPT1, GLP1R, GLRA3, GLRX, GNAT1, GNGT1, GOLGB1, GRIK4, GRN,
GUCA1B, GUCY2F, GYPE, H2BC3, H3C6, HCRTR1, HEPH, HEXA-AS1, HMOX1, HOXA11, HTR6, HUNK, HYAL4, IFT54, IGF1R, IGF2R, IGH, IGLV6-57, IMPG1, INPP1, INSIG1, KAZALD1, KCNK1, KCNQ1DN, KDELR2,
KDM2A, KLHL36, KNL1, LAMB4, LDAF1, LGALS8, LINC00652, LINC03124, LOC100127886, LOC100287483, LOC100507630, LOC157562, LOC1720, LOC257152, LOC57399, LOC646934, LRP10, LRRC1, MAG, MAGEB3, MAP1LC3B, MAP2K5, MAPKAPK2, MAPRE3, MAST2,
MBTPS1, MED23, MGAT3, MICALL1, MLNR, MMP28, MORC3, MROH9, MSH4, MSL3, MT4, MTHFD2, MUSK, MVP, MYH15, MYLK, NCOA3, NEUROG3, NFIL3, NFKB2, NIN, NMBR, NPC1, NRIP2, OLAH,
PACSIN3, PAFAH2, PBOV1, PCDHB8, PCMT1, PDX1, PHYHIP, PIK3C3, PIWIL2, PLA2R1, PLOD1, PMAIP1, PMFBP1, POFUT2, POLD4, PPP2R5B, PRDM9, PRICKLE3, PRKCQ, PROCR, PSD, PSMD2, PSORS1C1, PTGER3, PTPN6,
PVT1, PYCR1, RAB27B, RAB7A, RAB9BP1, RALA, RARB, RAVER2, RECK, REG1CP, RELB, REPS1, RIMS2, RIOK3, RND1, ROM1, RPN1, RPS6KA1, RRAGC, RSU1, SCAMP4, SCIN, SCT, SDHB, SEC14L5,
SEC24D, SERPINA3, SH3BP5, SIGLEC6, SLC1A4, SLC35A1, SLC35B1, SLC4A10, SLC9A7, SMAD5-AS1, SMG7-AS1, SMIM14, SMIM2, SMR3A, SNAP25, SORBS1, SOX14, SP3P, SPAG4, SPATA31F2P, SPDEF, SPRED2, SQSTM1, SRC, SREK1,
SRRM2, SSH3, STK10, STX4, TAS2R13, TAS2R14, TAS2R9, TBCE, TEDAR, TEX28, TIAM1, TIGD6, TIMP2, TM2D1, TM9SF2, TMED10, TMEM40, TMEM50A, TNXB, TRBV10-2, TRIM10, TRIM15, TRIM3, TRIM46, TRMT44,
TSC22D2, TSPO2, TUBAL3, TXNRD1, UBC, UBR4, ULBP1, VENTXP1, VPS13B, VPS45, VSX1, WAPL, WASHC5, WDTC1, WNT2B, XBP1, YIPF1, ZBTB7A, ZDHHC17, ZFHX2, ZFP36, ZIC4, ZNF3, ZNF80, ZXDB

Down-regulated or lower (300):
ABI2, ACD, ACTG1, ADGRE3, ADRA1D, AGRP, ANGPT4, ANKRD34C, ATF1, ATP5MC2, AURKA, AURKB, BIRC5, BPY2, BRCA1, BRCA2, BRD8, BRD9, BUB1, BUB3, C1orf159, CACNA1G, CACTIN, CACYBP, CAT,
CCNA2, CCNH, CCT8L2, CD320, CDC20, CDC25B, CDC25C, CDC45, CDCA8, CDK1, CDT1, CENPA, CEP131, CHAF1A, CHEK1, CHEK2, CLN6, COQ3, CPSF1, CRYGA, CSRP1, CT55, CTNNAL1, CXCR1, DCAF15,
DDX28, DENND2D, DFFB, DLGAP1, DNAJA4, DNAJC9, DNMT1, DSCC1, E2F1, EEF1A1, EEF1G, EHMT2, EIF4G2, ELAC1, EWSR1, EXOSC4, EXOSC9, EZH2, F2RL3, FAAP100, FABP5, FAM90A1, FANCA, FBXL6, FEN1,
G3BP1, GABRR2, GALR1, GART, GATA2, GCNT4, GDF10, GEMIN4, GGA3, GPATCH4, GPR21, GTF2A2, GTSE1, H2AC4, H2AX, H4C4, HACL2, HAP1, HAUS7, HIRIP3, HJURP, HMGB1, HMGCR, HNRNPR, HOXA2,
HPRT1, HS3ST3B1, HTATSF1, IL25, ILF3, IPO5, JADE2, JAKMIP2, KDM8, KIF11, KIF15, KIF18B, KIF20A, KIF2C, KLF12, LBR, LCAT, LENEP, LIG1, LIG3, LINC01587, LINC01711, LMNB2, LMTK2, LOC100093698,
LOC100272228, LOC100287590, LOC100505870, LOXL1, MAPK1IP1L, MBOAT7, MC5R, MCAT, MCM3, MCM5, MCM7, MCMBP, MFAP3, MIF, MKS1, MRM1, MRPL19, MRPS14, MRPS16, MRPS18C, MSH6, MTAP, MTG1, MYCBP, MYO19,
NADK, NCAPG, NCAPH, NCAPH2, NCLN, NDC80, NDUFA2, NDUFB7, NEUROD4, NPAT, NPM1, NRAS, NRF1, NSDHL, NSL1, NUDT1, NUP133, NUP85, NUP93, OBP2A, OPRL1, OR10J1, OR1F2P, OR2H1, OXSR1,
PACC1, PAFAH1B3, PARD6A, PARP1, PATZ1, PAX1, PCBD1, PCDHGA9, PFKL, PHKG2, PIDD1, PIK3C2B, PIMREG, PIP4K2B, POGZ, POLD1, POLDIP3, POLR2I, POLRMT, PPIE, PPP1R2C, PRAMEF11, PRDM5, PRKCE, PRPF31,
PRSS23, PSIP1, PTK2, PTPRJ, QSER1, RAD51, RAD54L, RANGAP1, RBFA, RBM12, RECQL4, RIC8A, RMND5B, RNF31, RPA1, RPA3, RPIA, RPL12, RPL13A, RPL19, RPL21, RPL22, RPL23A, RPL24, RPL27,
RPL29, RPL3, RPL30, RPL32, RPL37, RPL41, RPL7A, RPL9, RPLP0, RPP30, RPS10, RPS12, RPS13, RPS14, RPS15, RPS18, RPS23, RPS24, RPS27, RPS29, RPS3A, RPS4X, RPS6, RPSA, S100A4,
SARDH, SHMT1, SIVA1, SLC12A4, SLC19A1, SLC22A14, SLC24A2, SLC6A5, SMC4, SPAST, SRRT, ST7L, SUMO2, SUZ12, TADA2A, TBC1D2B, TCF3, TCOF1, TDRKH, TEDC2, TEX10, TEX13B, TFAM, TFDP3, THAP11,
THOC5, TIMELESS, TK1, TOP3A, TOP3B, TRAIP, TRAP1, TROAP, TSN, TTK, TXNDC9, UBE2C, UMPS, URB1, USP22, VPS28, VPS53, WDCP, WIZ, WRAP53, ZNF16, ZNF287, ZNF335, ZNF696, ZNF783
